Gene list: Palmatine (chloride)_SW 900
Species: Homo sapiens
Database: Harmonizome dataset Tahoe Therapeutics Tahoe 100M Perturbation Atlas
Description: Palmatine (chloride) perturbation in SW 900 cell line (Tahoe Therapeutics)
Set type: drug perturbation
Association: gene-drug perturbation associations by differential expression of gene following drug perturbation
Measurement: gene expression by RNA-seq

Increased expression (100):
- VCL (vinculin)
- EXT1 (exostosin glycosyltransferase 1)
- ASPH (aspartate beta-hydroxylase)
- NTN4 (netrin 4)
- ITGA2 (integrin subunit alpha 2)
- ZC3HAV1 (zinc finger CCCH-type containing, antiviral 1)
- GLIS3 (GLIS family zinc finger 3)
- NPAS2 (neuronal PAS domain protein 2)
- NRG1 (neuregulin 1)
- ATP2B1 (ATPase plasma membrane Ca2+ transporting 1)
- PITPNC1 (phosphatidylinositol transfer protein cytoplasmic 1)
- TMEM156 (transmembrane protein 156)
- PALLD (palladin, cytoskeletal associated protein)
- NHS (NHS actin remodeling regulator)
- NR3C1 (nuclear receptor subfamily 3 group C member 1)
- PLCB1 (phospholipase C beta 1)
- SEPTIN9 (septin 9)
- TOP1 (DNA topoisomerase I)
- NRP1 (neuropilin 1)
- KCNQ5 (potassium voltage-gated channel subfamily Q member 5)
- RIGI (RNA sensor RIG-I)
- INTS6 (integrator complex subunit 6)
- MKLN1 (muskelin 1)
- STAT1 (signal transducer and activator of transcription 1)
- PDLIM5 (PDZ and LIM domain 5)
- TTC28 (tetratricopeptide repeat domain 28)
- AEBP2 (AE binding protein 2)
- TBC1D8 (TBC1 domain family member 8)
- RAB10 (RAB10, member RAS oncogene family)
- NRIP1 (nuclear receptor interacting protein 1)
- GPATCH2L (G-patch domain containing 2 like)
- CDH11 (cadherin 11)
- TFPI (tissue factor pathway inhibitor)
- LTBP1 (latent transforming growth factor beta binding protein 1)
- RNF213 (ring finger protein 213)
- BICD1 (BICD cargo adaptor 1)
- SVIL (supervillin)
- FOXP1 (forkhead box P1)
- SMAD3 (SMAD family member 3)
- RAB31 (RAB31, member RAS oncogene family)
- MX2 (MX dynamin like GTPase 2)
- HNRNPA2B1 (heterogeneous nuclear ribonucleoprotein A2/B1)
- FHL2 (four and a half LIM domains 2)
- OSMR (oncostatin M receptor)
- NFAT5 (nuclear factor of activated T cells 5)
- CRIM1 (cysteine rich transmembrane BMP regulator 1)
- SIPA1L1 (signal induced proliferation associated 1 like 1)
- SPRED2 (sprouty related EVH1 domain containing 2)
- WWTR1 (WW domain containing transcription regulator 1)
- ANKRD28 (ankyrin repeat domain 28)
- IMMP2L (inner mitochondrial membrane peptidase subunit 2)
- TNNC1 (troponin C1, slow skeletal and cardiac type)
- FNDC3B (fibronectin type III domain containing 3B)
- NCOA7 (nuclear receptor coactivator 7)
- SHB (SH2 domain containing adaptor protein B)
- GALNT2 (polypeptide N-acetylgalactosaminyltransferase 2)
- PCDH7 (protocadherin 7)
- EPC2 (enhancer of polycomb 2)
- RABGEF1 (RAB guanine nucleotide exchange factor 1)
- RSAD2 (radical S-adenosyl methionine domain containing 2)
- KSR1 (kinase suppressor of ras 1)
- VEGFC (vascular endothelial growth factor C)
- NALF1 (NALCN channel auxiliary factor 1)
- VCAN (versican)
- HIVEP2 (HIVEP zinc finger 2)
- ZNFX1 (zinc finger NFX1-type containing 1)
- TGFB2 (transforming growth factor beta 2)
- FLNA (filamin A)
- LPP (LIM domain containing preferred translocation partner in lipoma)
- HS2ST1 (heparan sulfate 2-O-sulfotransferase 1)
- SDC2 (syndecan 2)
- NXN (nucleoredoxin)
- PHC2 (polyhomeotic homolog 2)
- FNDC3A (fibronectin type III domain containing 3A)
- RBMS1 (RNA binding motif single stranded interacting protein 1)
- IFI6 (interferon alpha inducible protein 6)
- MYO10 (myosin X)
- VPS13B (vacuolar protein sorting 13 homolog B)
- SMYD3 (SET and MYND domain containing 3)
- MLPH (melanophilin)
- VMP1 (vacuole membrane protein 1)
- ATXN1 (ataxin 1)
- RDH10 (retinol dehydrogenase 10)
- PTK2 (protein tyrosine kinase 2)
- RABGAP1L (RAB GTPase activating protein 1 like)
- DUSP16 (dual specificity phosphatase 16)
- HOMER1 (homer scaffold protein 1)
- OASL (2'-5'-oligoadenylate synthetase like)
- DCBLD2 (discoidin, CUB and LCCL domain containing 2)
- JMJD1C (jumonji domain containing 1C)
- CPEB4 (cytoplasmic polyadenylation element binding protein 4)
- CLIP2 (CAP-Gly domain containing linker protein 2)
- MX1 (MX dynamin like GTPase 1)
- IL6ST (interleukin 6 cytokine family signal transducer)
- EGFR (epidermal growth factor receptor)
- MAP4K4 (mitogen-activated protein kinase kinase kinase kinase 4)
- PDE4D (phosphodiesterase 4D)
- IFI44 (interferon induced protein 44)
- NBEA (neurobeachin)
- CD44 (CD44 molecule (IN blood group))

Decreased expression (100):
HSP90B1, NDRG1, HSPA5, PTMA, P4HB, RBPJ, P4HA1, GAPDH, TMSB4X, RPS6, TMSB10, MRPS6, STC2, ERO1A, SLC5A3, FTL, CXCL8, HILPDA, NAMPT, CD109, GOLGA4, MT2A, FTH1, CANX, FAM13A,
PKM, PRRC2C, AKAP12, PLIN2, VEGFA, PDIA3, LMNA, NAP1L1, TRIO, PLOD2, ESYT2, ZFP36L1, RPL35A, CALR, NPM1, KDM3A, ITGA1, IGFBP3, TMEM165, SLC25A37, TXNIP, S100A6, HLA-B, RPLP1, SUCO,
CADM1, RPS27, ZNF292, WDR45B, NUCKS1, TPT1, HELZ, RPS21, VIM, SLC2A3, RPL34, RSF1, ACBD3, SCD, KCNMA1, IRF2BP2, RAI14, MARK3, RPL31, PGK1, RPS19, RPL23, P4HA2, NPEPPS, IRAK3,
S100A9, RIOK3, SEC23A, RPL8, ERRFI1, SQSTM1, ANKRD11, PDIA6, MXI1, RPL26, GBE1, YME1L1, LOC112694756, H1-0, TFPI2, UGCG, HNRNPU, ZCCHC7, RPS3, RPL19, RPL11, UBA6, CYP1B1, RAB6A, LRRFIP1
